Organism: Homo sapiens
Source: Harmonizome dataset Tahoe Therapeutics Tahoe 100M Perturbation Atlas
Set type: drug perturbation
Association: gene-drug perturbation associations by differential expression of gene following drug perturbation
Measurement: gene expression by RNA-seq

Increased expression (100):
- LMO7 (LIM domain 7)
- SPTBN1 (spectrin beta, non-erythrocytic 1)
- SLC12A2 (solute carrier family 12 member 2)
- DNAJC15 (DnaJ heat shock protein family (Hsp40) member C15)
- CYP3A5 (cytochrome P450 family 3 subfamily A member 5)
- TXNIP (thioredoxin interacting protein)
- LRCH1 (leucine rich repeats and calponin homology domain containing 1)
- MYO1E (myosin IE)
- TSC22D1 (TSC22 domain family member 1)
- DSCAM (DS cell adhesion molecule)
- B2M (beta-2-microglobulin)
- EZR (ezrin)
- MYH9 (myosin heavy chain 9)
- ARHGAP26 (Rho GTPase activating protein 26)
- MAN1A1 (mannosidase alpha class 1A member 1)
- CTNNB1 (catenin beta 1)
- YWHAZ (tyrosine 3-monooxygenase/tryptophan 5-monooxygenase activation protein zeta)
- FOS (Fos proto-oncogene, AP-1 transcription factor subunit)
- SHB (SH2 domain containing adaptor protein B)
- MEIS2 (Meis homeobox 2)
- EFNB2 (ephrin B2)
- VMP1 (vacuole membrane protein 1)
- MCU (mitochondrial calcium uniporter)
- PHF3 (PHD finger protein 3)
- DSPP (dentin sialophosphoprotein)
- PTBP3 (polypyrimidine tract binding protein 3)
- KLF6 (KLF transcription factor 6)
- SQSTM1 (sequestosome 1)
- SMAD3 (SMAD family member 3)
- IFNGR1 (interferon gamma receptor 1)
- APOL1 (apolipoprotein L1)
- ABHD2 (abhydrolase domain containing 2, acylglycerol lipase)
- SDC4 (syndecan 4)
- TRIM2 (tripartite motif containing 2)
- MGAT5 (alpha-1,6-mannosylglycoprotein 6-beta-N-acetylglucosaminyltransferase)
- ELOF1 (elongation factor 1)
- LIMA1 (LIM domain and actin binding 1)
- CATSPERB (catsper channel auxiliary subunit beta)
- STS (steroid sulfatase)
- PDZD8 (PDZ domain containing 8)
- GOLGB1 (golgin B1)
- SORBS1 (sorbin and SH3 domain containing 1)
- EXT1 (exostosin glycosyltransferase 1)
- TNFRSF21 (TNF receptor superfamily member 21)
- LPP (LIM domain containing preferred translocation partner in lipoma)
- CTNNA1 (catenin alpha 1)
- USP53 (ubiquitin specific peptidase 53)
- STK24 (serine/threonine kinase 24)
- ITGA2 (integrin subunit alpha 2)
- B4GALT5 (beta-1,4-galactosyltransferase 5)
- ANXA2 (annexin A2)
- SLK (STE20 like kinase)
- LCN2 (lipocalin 2)
- RRBP1 (ribosome binding protein 1)
- ITGA6 (integrin subunit alpha 6)
- PRKCA (protein kinase C alpha)
- BTBD9 (BTB domain containing 9)
- CTNND1 (catenin delta 1)
- SIPA1L2 (signal induced proliferation associated 1 like 2)
- ELF3 (E74 like ETS transcription factor 3)
- FNDC3B (fibronectin type III domain containing 3B)
- NRIP1 (nuclear receptor interacting protein 1)
- DDX5 (DEAD-box helicase 5)
- JUN (Jun proto-oncogene, AP-1 transcription factor subunit)
- KIAA1217 (KIAA1217)
- SEPTIN9 (septin 9)
- JMJD1C (jumonji domain containing 1C)
- BAIAP2L1 (BAR/IMD domain containing adaptor protein 2 like 1)
- UBE2H (ubiquitin conjugating enzyme E2 H)
- MYO10 (myosin X)
- AFF1 (ALF transcription elongation factor 1)
- FNIP2 (folliculin interacting protein 2)
- MSI2 (musashi RNA binding protein 2)
- PPP1R15A (protein phosphatase 1 regulatory subunit 15A)
- DST (dystonin)
- ACTN4 (actinin alpha 4)
- HIVEP2 (HIVEP zinc finger 2)
- AKAP13 (A-kinase anchoring protein 13)
- GPRC5A (G protein-coupled receptor class C group 5 member A)
- DUSP10 (dual specificity phosphatase 10)
- ERN1 (endoplasmic reticulum to nucleus signaling 1)
- ATP10B (ATPase phospholipid transporting 10B (putative))
- GAREM1 (GRB2 associated regulator of MAPK1 subtype 1)
- USP54 (ubiquitin specific peptidase 54)
- MED13L (mediator complex subunit 13L)
- ATP1B1 (ATPase Na+/K+ transporting subunit beta 1)
- ERRFI1 (ERBB receptor feedback inhibitor 1)
- BCL2L1 (BCL2 like 1)
- KYNU (kynureninase)
- RND3 (Rho family GTPase 3)
- ETV6 (ETS variant transcription factor 6)
- IQGAP1 (IQ motif containing GTPase activating protein 1)
- EPS8 (EGFR pathway substrate 8, signaling adaptor)
- TMTC2 (transmembrane O-mannosyltransferase targeting cadherins 2)
- TNFRSF10B (TNF receptor superfamily member 10b)
- HNRNPA2B1 (heterogeneous nuclear ribonucleoprotein A2/B1)
- CXCL8 (C-X-C motif chemokine ligand 8)
- MACC1 (MET transcriptional regulator MACC1)
- PARP4 (poly(ADP-ribose) polymerase family member 4)
- C6orf132 (chromosome 6 open reading frame 132)

Decreased expression (100):
- PTMA (prothymosin alpha)
- LYZ (lysozyme)
- EPSTI1 (epithelial stromal interaction 1)
- FTL (ferritin light chain)
- TPT1 (tumor protein, translationally-controlled 1)
- EIF1 (eukaryotic translation initiation factor 1)
- RPL35A (ribosomal protein L35a)
- SP100 (SP100 nuclear body protein)
- TMSB10 (thymosin beta 10)
- HSP90B1 (heat shock protein 90 beta family member 1)
- STAT1 (signal transducer and activator of transcription 1)
- HSPA5 (heat shock protein family A (Hsp70) member 5)
- RPS6 (ribosomal protein S6)
- RPS13 (ribosomal protein S13)
- RPS29 (ribosomal protein S29)
- DDX60L (DExD/H-box 60 like)
- VIM (vimentin)
- MX1 (MX dynamin like GTPase 1)
- HLA-B (major histocompatibility complex, class I, B)
- RPL31 (ribosomal protein L31)
- RPLP0 (ribosomal protein lateral stalk subunit P0)
- RPS16 (ribosomal protein S16)
- NPSR1 (neuropeptide S receptor 1)
- PARP14 (poly(ADP-ribose) polymerase family member 14)
- GAPDH (glyceraldehyde-3-phosphate dehydrogenase)
- RPL9 (ribosomal protein L9)
- PLA2G2A (phospholipase A2 group IIA)
- RAB7A (RAB7A, member RAS oncogene family)
- MUC20 (mucin 20, cell surface associated)
- RPLP1 (ribosomal protein lateral stalk subunit P1)
- NT5C3A (5'-nucleotidase, cytosolic IIIA)
- IFI27 (interferon alpha inducible protein 27)
- RPS20 (ribosomal protein S20)
- RIGI (RNA sensor RIG-I)
- RPS3 (ribosomal protein S3)
- VDAC1 (voltage dependent anion channel 1)
- RPS24 (ribosomal protein S24)
- FTH1 (ferritin heavy chain 1)
- RABGAP1L (RAB GTPase activating protein 1 like)
- RPL38 (ribosomal protein L38)
- GNAS (GNAS complex locus)
- TNS4 (tensin 4)
- EIF2AK2 (eukaryotic translation initiation factor 2 alpha kinase 2)
- IGFBP3 (insulin like growth factor binding protein 3)
- HSP90AA1 (heat shock protein 90 alpha family class A member 1)
- PARD3 (par-3 family cell polarity regulator)
- NUP58 (nucleoporin 58)
- RPS8 (ribosomal protein S8)
- RPL37A (ribosomal protein L37a)
- HM13 (histocompatibility minor 13)
- HSPD1 (heat shock protein family D (Hsp60) member 1)
- HLA-C (major histocompatibility complex, class I, C)
- RPL23 (ribosomal protein L23)
- RPS27A (ribosomal protein S27a)
- AP3B1 (adaptor related protein complex 3 subunit beta 1)
- P4HB (prolyl 4-hydroxylase subunit beta)
- DNAJA1 (DnaJ heat shock protein family (Hsp40) member A1)
- POLR2A (RNA polymerase II subunit A)
- ACTG1 (actin gamma 1)
- DIAPH3 (diaphanous related formin 3)
- CHST11 (carbohydrate sulfotransferase 11)
- ARL4C (ARF like GTPase 4C)
- LAP3 (leucine aminopeptidase 3)
- RPL36A (ribosomal protein L36a)
- PDE4D (phosphodiesterase 4D)
- RPS25 (ribosomal protein S25)
- KPNB1 (karyopherin subunit beta 1)
- RPS14 (ribosomal protein S14)
- RAB6A (RAB6A, member RAS oncogene family)
- PLSCR1 (phospholipid scramblase 1)
- RBCK1 (RANBP2-type and C3HC4-type zinc finger containing 1)
- CHCHD2 (coiled-coil-helix-coiled-coil-helix domain containing 2)
- AGAP1 (ArfGAP with GTPase domain, ankyrin repeat and PH domain 1)
- SSR1 (signal sequence receptor subunit 1)
- IARS1 (isoleucyl-tRNA synthetase 1)
- EEF2 (eukaryotic translation elongation factor 2)
- RFC3 (replication factor C subunit 3)
- PMP22 (peripheral myelin protein 22)
- ISG15 (ISG15 ubiquitin like modifier)
- S100A6 (S100 calcium binding protein A6)
- ENO1 (enolase 1)
- BRCA2 (BRCA2 DNA repair associated)
- RPS12 (ribosomal protein S12)
- TUBB4B (tubulin beta 4B class IVb)
- ZNFX1 (zinc finger NFX1-type containing 1)
- FNDC3A (fibronectin type III domain containing 3A)
- ANKHD1 (ankyrin repeat and KH domain containing 1)
- FN1 (fibronectin 1)
- RPS23 (ribosomal protein S23)
- LDHA (lactate dehydrogenase A)
- IFITM3 (interferon induced transmembrane protein 3)
- IFIT3 (interferon induced protein with tetratricopeptide repeats 3)
- RNF213 (ring finger protein 213)
- ARPC2 (actin related protein 2/3 complex subunit 2)
- SEC31A (SEC31 homolog A, COPII component)
- BACE2 (beta-secretase 2)
- PDIA3 (protein disulfide isomerase family A member 3)
- AFMID (arylformamidase)
- CSTB (cystatin B)
- RPS11 (ribosomal protein S11)

Gene list: Pasireotide (acetate)_COLO 205
Pasireotide (acetate) perturbation in COLO 205 cell line (Tahoe Therapeutics)
